halcinonide-4703
Homo sapiens, Harmonizome dataset CMAP Signatures of Differentially Expressed Genes for Small Molecules

Set type: small molecule perturbation
Association: gene-small molecule associations by differential expression of gene following small molecule perturbation
Measurement: gene expression by microarray

Increased expression (100):
INPP4A MED25 LAMC2 LAX1 NPC1 IFNA2 TNXB NME5 ZNF41 MYCL CHST4 ITM2C ZNF286A KLF9 NPAS3 CST4 ADAM12 CFTR HFE DNAI4 ZSCAN18 TTLL7 COL4A3 NTF3 HESX1
TIMP3 SIGLEC8 CYP2A6 ONECUT2 FMOD PDE4B PLD2 PSCA IFNA14 SCRN3 CHRNA3 TFEB IFFO1 WDR55 IFI27 MRC2 YPEL1 FGF18 PLEKHH3 DGKE SUPT20H SORBS1 LTBP4 CRYBB2P1 CYP2B7P
BTG2 RBBP9 PBOV1 RUNX1 ARSL CHST5 DCT MTHFR THBS1 PPARG HCN2 HOXB5 POLR2J4 PKP1 RRN3P1 RBBP4 MMP3 KCNE2 GRM7 RHEB OSGIN1 DMP1 PLCD1 ARTN TAF6L
MLXIP KLF6 TBC1D22B DHRS12 PDPR ADGRG2 PLEKHF1 AFF2 DIAPH2-AS1 PER1 ANK3 FDPS USP46 BRINP2 IFI6 MALL SH3BP2 LPAR3 A2M EPS8L1 DIXDC1 EFR3B CFAP69 MAFB PILRA

Decreased expression (93):
AKAP12 ANKRD36 APBB3 ARHGAP10 ARHGAP4 ARRB2 BCL11B BCORL1 C14orf93 C21orf91 C22orf46P CAMK1 CCP110 CD79B CD82 CDK5RAP2 CENPO CILK1 CLCN2 CNR2 DAPP1 DDX54 DEF6 DNAJC28 DNALI1
DTX2 ELSPBP1 ERMAP FLJ22184 GEMIN8 GNG4 GUSBP3 H2BC15 HGSNAT HNRNPA3P1 HSD17B14 HYI IER3IP1 IL12RB1 ITPKB KBTBD4 KLHL25 KREMEN2 KRT31 LINC03124 LOC257152 LONP2 MAP3K1 MAP3K6 MAP6D1
MBL1P MEIS1 MRPL52 MUC3A MYLK N4BP3 NKX3-2 NUP42 OPA3 OTUD3 PDE12 PER3 PITX2 PMEL PYCR3 RAB23 RAD54L2 RCN1 RIN1 RNF208 RP2 SERPINE2 SNAPC2 SNIP1 STARD5
STX1A SUPT3H TET3 THBS3 TMEM158 TNFRSF11A TUT1 UNC93B1 USB1 VASH2 VEGFB WDCP WLS ZBTB22 ZBTB48 ZNF552 ZNF701 ZNHIT2
